Organism: Rattus norvegicus
Source: Enrichr library TG GATES 2020
Set type: genes differentially expressed in rat or human cells and tissues after a compound
Resource: https://toxico.nibiohn.go.jp/english/

Genes (195):
Alas1, Il33, Sox7, LOC102549203, Dipk2a, IRGM1, Insig2, Slc25a48, Gbp7, Adgrl2, Eeig2, Lck, Sltm, Plk2, Pde4b, Ankrd44, Egr1, Rb1, Ccdc6, Rnf125, Prmt2ip, Mknk2, Fam89a, Filip1l, Yeats4,
LOC102554026, Igf2bp3, Tiparp, Mcm4, Inhbe, Cxcl12, Pgrmc2, Bmp4, Nfkbiz, Cdc42ep1, Zfp697, Tob1, Cavin3, Adamts10, Rnf144b, Coq10b, Pptc7, Apobec1, Dhrs3, Sparcl1, Por, Ifrd1, Btg2, Ciapin1, Pcp4l1,
Nr3c1, Glt1d1, Ppp1r15a, Rapgef5, Mapkapk3, Fam13a, Rab17, Fbxo46, Tfec, Pcdh18, Rnf217, Dlc1, Wnt4, Rhoal1, Smoc1, Card10, Grb7, Cisd2, Cxcl11, Bcl3, Pspc1, Foxh1, Zeb2, Pdlim1, Irak3,
Pxylp1, Lpar6, Onecut1, Slc25a10, Hes1, S1pr1, Mtss1, Tprn, LOC102550246, Adam6, Nr1i2, Ammecr1l, Raph1, Mef2c, Slc45a3, Palmd, Gse1, Lrat, Ccl24, Inhba, Nr0b2, Rab30, Cacna1f, Sowahc, Cyp2g1,
Klf10, Cyp8b1, Cldn10, Ppargc1b, Esrrg, Usp2, Cyp7a1, Gramd2b, Cdkn1a, Spink1, Fzd4, Tnfrsf11b, Chek1, Procr, Igdcc3, Ubxn2a, Snx21, Slc39a10, Junb, Rcan1, Irf2bp2, Id4, Alpl, Angptl4, Rabep1,
Nfkbia, Gucd1, Slc25a51l1, Utp4, Tnfaip3, Lims2, Bcl2l11, Kiaa1671, Oaf, Pcsk9, Tsku, C11h21orf91, Klf15, Cyp26a1, Ehbp1, Tent5a, Coq10a, Rell1, Plekha4, Rnd3, Gja4, Tlr4, Atp1b1, Lmnb1, Glod5,
Lhx2, Akr1c1, Aspa, Camk2n1, Top2a, Cnpy3, Gck, Tmem273, Clip2, Rarb, Cyyr1, Rasgef1b, Edem1, Cxcl14, Tgif1, Nupr1, Icam1, Insig1, Gdf15, Dtx4, Hip1r, Gucy1b1, Gucy1a1, Slc22a23, Igtp,
Sall1, Cyp26b1, Ghitm, Ttc23, Ccdc71, Osbpl11, Ccdc125, Klhdc7a, Zfp618, Ppp1r3b, S1pr3, Thoc5, Zfp36l2, Rhob, Ccng1, Dact2, Marcks, Baiap2l1, Igfbp2, Fkbp5

Gene set: 3hr vitamin A
